CPC013 HCC515 6H-BRD-K83336168-10.0
Homo sapiens, Enrichr library LINCS L1000 Chem Pert

Set type: genes differentially expressed after treatment with a drug or compound
Resource: https://clue.io/

Up-regulated or higher (38):
AAGAB, APOOL, BCL6, C2orf68, C6orf62, CD44, CD93, CDK10, CHD5, DECR2, DOCK6, ELAC2, ERAP1, ESR1, EXT1, H2AC11, HCG4B, HLTF, IFI44L, KIF22, MAP2K2, MEIS3P1, MELK, MTMR7, NBR1,
NCR3, NPAS1, NR0B1, NR0B2, NR3C1, NR3C2, ODR4, PHGDH, PTK2B, RENBP, SEC63, SLC1A4, TOX4

Down-regulated or lower (93):
- CARMIL1 (capping protein regulator and myosin 1 linker 1)
- SRGN (serglycin)
- ADAMTS7 (ADAM metallopeptidase with thrombospondin type 1 motif 7)
- RREB1 (ras responsive element binding protein 1)
- SLC38A7 (solute carrier family 38 member 7)
- DDX4 (DEAD-box helicase 4)
- ARID5B (AT-rich interaction domain 5B)
- NUBP2 (NUBP iron-sulfur cluster assembly factor 2, cytosolic)
- BLMH (bleomycin hydrolase)
- PTPN13 (protein tyrosine phosphatase non-receptor type 13)
- PPIG (peptidylprolyl isomerase G)
- RFX1 (regulatory factor X1)
- POU3F2 (POU class 3 homeobox 2)
- HBS1L (HBS1 like translational GTPase)
- ADH5 (alcohol dehydrogenase 5 (class III), chi polypeptide)
- ARHGAP32 (Rho GTPase activating protein 32)
- SOD2 (superoxide dismutase 2)
- POLR3F (RNA polymerase III subunit F)
- CTSD (cathepsin D)
- CENPE (centromere protein E)
- PTPRC (protein tyrosine phosphatase receptor type C)
- ARHGAP33 (Rho GTPase activating protein 33)
- SLC30A10 (solute carrier family 30 member 10)
- ST8SIA2 (ST8 alpha-N-acetyl-neuraminide alpha-2,8-sialyltransferase 2)
- ATP6V1C1 (ATPase H+ transporting V1 subunit C1)
- CALU (calumenin)
- PLXDC1 (plexin domain containing 1)
- SQLE (squalene epoxidase)
- PLSCR4 (phospholipid scramblase 4)
- JPT2 (Jupiter microtubule associated homolog 2)
- GAPVD1 (GTPase activating protein and VPS9 domains 1)
- NPEPL1 (aminopeptidase like 1)
- SLC22A1 (solute carrier family 22 member 1)
- ERG28 (ergosterol biosynthesis 28 homolog)
- SPINK2 (serine peptidase inhibitor Kazal type 2)
- SMNDC1 (survival motor neuron domain containing 1)
- CD6 (CD6 molecule)
- ATP2C1 (ATPase secretory pathway Ca2+ transporting 1)
- ACTR5 (actin related protein 5)
- ELOVL6 (ELOVL fatty acid elongase 6)
- RAB21 (RAB21, member RAS oncogene family)
- SRPK3 (SRSF protein kinase 3)
- NQO2 (N-ribosyldihydronicotinamide:quinone dehydrogenase 2)
- TFEB (transcription factor EB)
- SLC3A2 (solute carrier family 3 member 2)
- PLXNA1 (plexin A1)
- SSTR3 (somatostatin receptor 3)
- RNASEH2A (ribonuclease H2 subunit A)
- FAM182B (family with sequence similarity 182 member B)
- DUSP1 (dual specificity phosphatase 1)
- IQCK (IQ motif containing K)
- RIMS2 (regulating synaptic membrane exocytosis 2)
- NUP93 (nucleoporin 93)
- PCNA (proliferating cell nuclear antigen)
- CDC25B (cell division cycle 25B)
- ACTG1 (actin gamma 1)
- AMDHD2 (amidohydrolase domain containing 2)
- KIAA0509
- CUL4B (cullin 4B)
- PLXNB1 (plexin B1)
- OLFML2B (olfactomedin like 2B)
- BHLHE40 (basic helix-loop-helix family member e40)
- SNAPC3 (small nuclear RNA activating complex polypeptide 3)
- WASHC5 (WASH complex subunit 5)
- SLC29A1 (solute carrier family 29 member 1 (Augustine blood group))
- CUL4A (cullin 4A)
- HBB (hemoglobin subunit beta)
- RITA1 (RBPJ interacting and tubulin associated 1)
- DBI (diazepam binding inhibitor, acyl-CoA binding protein)
- PPID (peptidylprolyl isomerase D)
- MVB12B (multivesicular body subunit 12B)
- PODXL (podocalyxin like)
- CHM (CHM Rab escort protein)
- ALX3 (ALX homeobox 3)
- BTF3 (basic transcription factor 3)
- COCH (cochlin)
- CNOT4 (CCR4-NOT transcription complex subunit 4)
- TLE6 (TLE family member 6, subcortical maternal complex member)
- CSGALNACT2 (chondroitin sulfate N-acetylgalactosaminyltransferase 2)
- APBB2 (amyloid beta precursor protein binding family B member 2)
- PLSCR2 (phospholipid scramblase 2)
- SLC38A6 (solute carrier family 38 member 6)
- AIF1 (allograft inflammatory factor 1)
- CD86 (CD86 molecule)
- RFPL2 (ret finger protein like 2)
- ABLIM1 (actin binding LIM protein 1)
- SRC (SRC proto-oncogene, non-receptor tyrosine kinase)
- PAPPA2 (pappalysin 2)
- HTR3A (5-hydroxytryptamine receptor 3A)
- NUSAP1 (nucleolar and spindle associated protein 1)
- PPP1R14B (protein phosphatase 1 regulatory inhibitor subunit 14B)
- ARPC2 (actin related protein 2/3 complex subunit 2)
- NRIP3 (nuclear receptor interacting protein 3)
